# VANADIUM PENTOXIDE 14814 human GSE5339 sample 3555

Organism: Homo sapiens
Source: Enrichr library Drug Perturbations from GEO
Set type: genes differentially expressed after treatment with a drug or compound
Resource: http://www.ncbi.nlm.nih.gov/geo/

Up-regulated or higher (412):
ABCA5, ACADM, ACKR4, ADAP2, ADCY7, ADGRL4, AGL, AGO2, AIRIM, AKAP17A, ALG13, AMMECR1, ANKRA2, AOC2, AP5M1, APOLD1, ARF6, ARHGAP12, ARSJ, ASAP1, ATG2B, ATP10D, AUTS2, B3GALT2, BAALC,
BAG4, BAZ1A, BBS10, BBS7, BDKRB1, BDNF, BHLHE40, BMP2, BRIX1, BTAF1, BTBD8, C10orf88, C2CD2, C5AR1, CAPRIN2, CARF, CASP8AP2, CCDC102B, CCL2, CCN1, CCN2, CCNL1, CD2AP, CDC42EP1, CDC42EP3,
CDC42SE1, CDC7, CEBPB, CEBPG, CELSR3, CENPU, CEP170, CHORDC1, CHSY1, CLEC16A, CLPS, COLGALT2, CRY1, CSGALNACT2, CSTF3, CXCL1, CXCL8, CYP20A1, DBF4, DDX21, DDX46, DDX5, DENND1B, DENND4A, DENND4C,
DFFB, DGKA, DIP2C, DKFZP564C152, DLC1, DMXL1, DNAAF2, DNAJB6, DNMT1, DOCK4, DUSP1, DUSP5, DUSP6, DYNC2LI1, DZIP3, ECT2, EDN1, EEF1AKMT3, EGR1, EGR3, ELOA-AS1, ELOVL6, ENOPH1, ENTR1, EOGT,
EPHA2, ERI2, ETS2, EXOSC10, F3, FAM86B1, FASTKD1, FASTKD5, FAT4, FERRY3, FHOD1, FHOD3, FJX1, FNBP1L, FNDC3B, FOSL1, FOSL2, FOXF1, FRY, FST, FZD6, GAPVD1, GATA6, GBP1, GFRA1,
GINS1, GK3, GOLGA6L5P, GOLGA8A, GPR37, GPRASP1, GPRC5A, GRAMD2B, GTF2H1, GTF2H2C, GTF2I, GTPBP4, GUF1, H2AJ, HAS2, HECTD4, HERC2, HERC2P9, HHAT, HHEX, HIVEP1, HK2, HMGA2, HOMER1, HOXB2,
HSPA2, IER2, IFT70A, IFT81, IFT88, IL6, INPP5F, IRF1, ITGA4, ITGA6, ITPKB, JADE1, JCAD, JMJD6, JRKL, JUNB, KATNBL1, KCTD9, KHDC4, KHDRBS3, KIF23, KIN, KITLG, KLF10, KLHL27,
KMT5A, KRCC1, KRIT1, KRT19, LACTB2, LARP4, LARP4B, LIF, LIFR, LIG4, LIN7C, LINC00667, LINC01963, LMO7, LOC100272216, LOC100287387, LOC100506076, LOC100509558, LONP2, LPGAT1, LRP12, LRRC49, LRRFIP1, LSS, LYPD1,
LYSET, MAD1L1, MAFF, MAGEF1, MAMLD1, MAP3K8, MAP4K3, MAP4K5, MAPKAPK5, MARCHF3, MARCHF7, MARK3, MAT2A, MCTP2, MDN1, METTL25B, MIEF1, MIR22HG, MIS12, MMP1, MOCOS, MORC2, MPHOSPH9, MTERF3, MTRF1,
MUM1, MX1, MYBL1, MYC, NAMPT, NEDD4, NEDD9, NEK4, NEMP1, NFIL3, NHLRC2, NLGN4Y, NMRK1, NPIPB5, NPTX1, NR4A2, NUP153, NUP98, NXPE3, ORC2, OSBPL11, OSBPL3, OSTM1, PAN2, PCF11,
PCNX4, PCOLCE2, PDHX, PDS5A, PDZD8, PEX12, PGS1, PHTF2, PIBF1, PIGA, PIGG, PIK3C2A, PLA2G12A, PLAGL1, PLAU, PLCB4, PMS1, PNISR, PPIP5K2, PPP1R10, PPP2R5E, PPRC1, PRELID3B, PRKCD, PRPF38B,
PSPH, PSRC1, PSTPIP2, PTGS2, PTPRO, PTX3, PUS1, PUS7, PYROXD1, RAB23, RALGAPA1, RANBP2, RANBP6, RAP1GAP2, RB1, RGPD6, RGPD8, RIGI, RIN2, RNF138, RPGRIP1L, RPRD1A, RRS1, RSF1, RUBCN,
RXYLT1, SALL1, SCML1, SCN9A, SEH1L, SETBP1, SFPQ, SHROOM2, SLC20A1, SLC25A32, SLC2A14, SLC2A3, SLC35G2, SLC38A4, SLC7A5, SLK, SLTM, SNPH, SOCS6, SOX9, SPATA2L, SPDL1, SPRY1, SPRY2, SPRY4,
SRBD1, SS18L1, SSR3, STK10, STK17A, STK38L, STX16, SUCLA2, SUSD6, SYNC, SYTL2, TARDBP, TASOR, TASOR2, TBC1D3H, TBC1D8B, TCERG1, TENT5C, TGFBR1, TGIF1, THAP10, TIA1, TMEFF1, TMEM100, TMEM267,
TNFRSF11B, TNFSF15, TNFSF4, TRAF5, TRAPPC13, TRIB1, TRIB2, TRIB3, TRIM8, TRMT13, TRPC1, TRPS1, TRRAP, TTC17, TTC33, TUBGCP3, TUFT1, U2SURP, UBE2W, UGCG, UPP1, USP32P2, USP9Y, UTP14C, UTP3,
VCPKMT, VEGFA, WDR3, WDR43, WSB1, WSB2, WWC2, WWC3, XYLT1, YAP1, YTHDC2, ZBED8, ZC3H14, ZC3H4, ZCCHC10, ZCCHC8, ZDHHC11, ZFAND1, ZFC3H1, ZNF107, ZNF12, ZNF23, ZNF239, ZNF266, ZNF271P,
ZNF274, ZNF281, ZNF302, ZNF468, ZNF516, ZNF551, ZNF587, ZNF638, ZNF721, ZNF91, ZNHIT6, ZWILCH

Down-regulated or lower (188):
ABL2, ADAMTS1, ADAMTS5, ADGRE1, ADH1B, ADRA2B, ANKRD11, AP1S1, APOD, ARHGAP15, ARHGEF38, ARL4A, ARL4D, ARMCX1, ASCL3, ATP6V1G2, BDH1, BLM, BMP4, BRD2, BRD9, BRINP2, BRME1, BTG1, BTG2,
BTNL8, CALB2, CATSPERG, CBR1, CBR3, CCDC70, CCNG2, CDC37L1, CDKN1A, CDKN1C, CDO1, CELA3B, CELP, CFD, CKS2, COQ8A, CRYBA4, CYP17A1, CYTH2, DAO, DDIT3, DDIT4, DENND1C, DIDO1, DNAJB4,
DNASE1L3, EAPP, EPHB3, ERICH1, FAM110B, FAM222B, FRAT1, FRAT2, GAS1, GCNT1P1, GEM, GJD2, GLUL, GPX3, GREB1L, GRIK3, GRIN2A, GUCY1A1, H2AC19, H2BC21, H2BC6, H2BC9, H4C3, HDAC11, HERPUD1,
HEXIM1, HLX, HMGB2, HMOX1, HOXA5, HPSE2, HSPB6, HTR1E, ID2, ID3, IDI1, IFNA21, IHH, IL37, INSIG1, IRS2, IVL, KANSL2, KCNC4, KCNN1, KCNQ3, KCNS1, KLHDC4, KLRK1, KMT5B,
KREMEN2, KRT5, LILRA4, LOC100293553, LONRF3, LRIF1, LSM6, LYL1, MACIR, MAFB, MNT, MRM3, MRPL48, MYLIP, NHEJ1, NMUR1, NPHS2, NPM3, NPPC, NXPH3, OR1F1, OSR2, OVOL1, PDP1, PEX26,
PFKFB1, PIK3IP1, PIK3R3, PLAC4, PLCXD1, PLPP1, PNRC1, POMZP3, PPIH, PPM1D, PPP1R2C, PRDM8, PRPH, PRPH2, PTGDS, PYY2, RAD54L, RAP2A, RBM4B, RGS2, RHOF, RIBC2, RNASEH2A, RNF122, RNF19B,
RNF38, RPA2, RPS6KA5, RRAD, RSRC2, SELENOW, SEMA3G, SESN1, SFT2D2, SGK1, SIGLEC5, SIGLEC9, SLC13A2, SLC22A11, SLC43A1, SLC6A12, SNCAIP, SOX4, STK16, STRA6, TAB1, TARBP2, TET3, TGFBR3, TMEM50B,
TNNI3, TOB1, TRIM16, TSPYL2, TXNIP, UNKL, VTI1B, WNT10B, ZC2HC1A, ZFP36, ZKSCAN4, ZNF365, ZNF552

Study: GSE5339
